# ABCA4 RPE/choroid knockout GSE63772

Organism: Mus musculus
Source: Enrichr library RNA-Seq Disease Gene and Drug Signatures from GEO
Set type: genes differentially expressed between conditions of a GEO RNA-seq study
Resource: http://www.ncbi.nlm.nih.gov/geo/

Up-regulated or higher (498):
Nucleolin Bmpr1a Ahnak Ccnd2 Pygm Tgoln1 Eif4b Ly6e Rdh10 Rps3 Gm42927 Dct Gsn Parm1 Lrp6 Mdh1 Mt1 Mfap3l Ogt Akap13 Ubb Itgav Cspg5 Col8a2 Golga4
Ppl Tpi1 Slc12a2 Hipk1 AC149090 Wnk1 Actn3 Serinc3 Rpl30 Pkd1 Ogn Abca1 Eef2 Psap Fads1 Dync1h1 Birc6 Ceacam1 Cpt1a Slc25a4 Mbnl1 Epas1 Rps6 Rdx Top2b
Col3a1 Tpm2 Cpne3 Myh11 Ctdsp2 Cltc Hmgb1 Serinc1 Tpr Pik3r1 Hsp90aa1 Flna Kmt2c Ubr4 Atp5f1b Ncor1 Man2a2 Tacc1 Arhgef12 Pvalb Tmx4 Srrm2 Son Uhmk1 Rgr
mt-Co2 Add3 Cpd Gns Phip Pam Sdf4 St13 Gm28437 Hnrnpa2b1 Ttn Chd3 Plxnb1 Gpm6a Pbxip1 Tnnt3 Tuba1b Atp1a1 Cdc42 Atrx Msi2 Casq1 Sv2b Apc Vcp
Cgnl1 Slc16a1 Utrn Azin1 Nrp1 Col1a2 Eef1a1 Slc7a11 Actg1 Ankrd44 Neo1 Pld5 Cdhr1 Hspa5 Add1 Nedd4 Timp2 Hspa9 Lifr Taok1 Slc1a1 Atp1b3 Mtus1 Dag1 Myl1
Scd1 Gp2 Abi3bp Amfr Macf1 Creb5 Gja1 Usp47 Purb Chi3l1 Ubc Ptgfrn Zfp106 Ezr Atp11a Atp1a2 Sema3c Ddx3y Hspa8 Slc26a7 Ctnnb1 Perp Lrrc58 Emp1 Cfh
Itgb1 Gsto1 Atp2a1 Gm21092 Acox1 Ptp4a2 Map3k20 Ccdc107 Apoe Mib1 Ddx5 Mybpc2 Igfbp5 H3f3b Ablim1 Hook3 mt-Co3 mt-Atp8 Tns1 Znrf2 Plec Sptbn1 Sorl1 Tpm1 Crebrf
Chd9 Ryr1 Adipor2 Mlana Nfe2l1 Ctnna1 Niban1 Ptbp3 Canx Mfrp Mgat4a Cbr2 Serpina3n Ptgds Zfp704 Slk Usp9x Rtn4 Itm2b Evpl Cbx5 Trip12 Kif1b Bmpr2 S100a6
Tnks2 Fyco1 Sort1 Aldh3a1 Nckap1 Huwe1 Tmem106b Gda Degs1 Mbnl2 Vim Ehf Tyrp1 Pkp4 Tmem72 Inpp5k Lamp2 Txnip Nopchap1 Map1b Tmbim6 Psd3 Pdlim5 Twsg1 Aff4
Ubr5 Pkm Sesn3 Kif1a Ddx17 Gm29216 Mgll Ktn1 Ctsb AI314180 Maged1 Slc4a4 Krt5 Pgk1 Mindy2 Pfkm Nbeal1 Caprin1 mt-Nd5 Stag2 Ak3 Zbtb20 Hsp90b1 Lamp1 Mylk
Cst3 Clic6 Scel Arrdc3 Ppp1cb Gpam Col8a1 Notch2 Hmgn2 Gpx3 Phactr2 Ranbp2 Slc6a6 Eif4g1 Mprip Hnrnpu Krt15 Tnnc2 Akap12 Srsf5 Cast Tlcd4 Ddx3x Calm2 Dkk3
Chd4 Cmah Ece1 Eif4a2 Eif4g2 Hsp90ab1 Ca12 Tnni2 Anxa5 Rgs5 Prex2 Selenop Muc4 Ifitm1 Hif1a Tcap Rlbp1 Ube3a Pax6 Fryl Tgfbr3 Arl6ip1 Xirp2 Ech1 Eif5
Aplp2 Ctsl Asph Actb Lpp Qki Sdha mt-Cytb Hdlbp Cnn3 Rragd Igfbp4 Atrnl1 Nfib Prrc2b Csnk1a1 Nbr1 Eif3a Kif5a Prpf8 Dst Anxa2 Pten Smg1 Obscn
Cmya5 Itgb8 Wwp1 Gm15459 Lrat Gpnmb Axl Fkbp9 Calu Tmem98 Sf3b1 Bpnt2 Ptpn13 Slc6a20a Fat1 Hectd1 Ahcyl2 Cpe Tsc22d3 Tef Muc5ac Kif1c mt-Atp6 Tgm2 Itpr1
Clstn1 Kif5b Appl2 Tnpo1 Ckm Serbp1 Zfp652 Neb Plin4 mt-Co1 Atp6ap2 Srl Abhd2 Col17a1 Dsp Adh7 Clu Rpl4 Cltrn Matr3 Iqgap2 Crim1 Glul Ccn2 Alox12e
Herc1 Atp2b1 Lman1 Cab39 Peg3 Nipal3 Rbm39 Trpm3 Trf Mycbp2 Gpi1 Nrp2 Ctsd Nudt4 Slc2a1 Igfbp7 Met Uaca Pkd2 A2m Iqgap1 mt-Nd4 Mybpc1 Arhgap5 mt-Nd2
Csde1 Atp5f1a Des Gnas Kat2b Reln Plxnb2 Amotl1 Arfgef2 Oat Hnrnpk Ddb1 Sfrp1 Pdha1 Actc1 Tyr C4b Gapdh Thbs1 Il6st Rnf13 Spon1 Chpt1 Ldha Trpm1
Nucks1 Sned1 Acsl6 Cflar Myh1 Tm9sf3 Trdn Gas6 Ncoa4-ps Plpp3 Sptan1 Rpl7 Spag9 Aldoa Fmod Vat1l Tsc22d1 Pde4dip Scarb2 Timp3 Med13 Slc4a5 Etnk1 Nsd1 Mal
Sqstm1 Hipk3 Cp Ednrb Ptma Laptm4a Rpl13a Cd164 Syne2 Scd2 Myh9 Setd7 Myom1 Lrp1 Cyp2a5 Unc13c Thrap3 Camsap2 Eno3 Klhl24 Herc2 Dnajc3 Aco2 App Tulp4
Cdc50a Fxyd6 Tln1 Rpe65 Osbpl8 Myh4 Cyp2f2 Zfand5 Erbin Mylpf Tax1bp1 Hp1bp3 Cd2ap Nr1d2 Ctnnd1 Tbc1d1 Fstl1 Tc2n mt-Nd1 Acta1 Dpp8 Rpl11 Pde5a

Down-regulated or lower (499):
Aipl1, Gpx4, Myh15, Hdac1-ps, Tmem160, Ncoa4, Il12b, Ppdpf, Serpinb3a, Hyi, Pde6a, Cabp5, Syt1, Eif3j1, Pfn1, Gm5537, Arhgdib, Col15a1, Rgs9bp, Rps25, Pmel, Ppt1, Slc13a5, Unc119, Trnp1,
Grk1, Crygc, S100a4, Impdh1, Aqp5, Spp1, Gnat1, Kpna2rt, Spc25, Ppef2, Vma22, Ptgr1, Pts, Hcn1, Sord, Fstl5, Pakap, Gjb2, Sparc, Diras2, Nr4a1, Pex5l, Mtrnr2l7, Rpl26, Fosb,
Rcvrn, Rcn3, Lypd2, BC002163, Cryba1, H4c8, Gm6166, Kcnj14, H2ac19, Tst, Col16a1, Rpl17, Rpl10-ps3, Rdh8, Slc4a11, Scg2, Mindy4, Bfsp1, S100a14, Col6a3, BC027072, Rbp3, Ankrd33, Glb1l2, Rpgrip1,
Tyro3, Rps2, Rps10, Gnaz, Lars2, Slc12a5, Chodl, Sag, Krt8, Htr3a, Rasl10b, Hbegf, Creb3l1, Iqsec3, Snap25, H2bc18, Dusp8, Col6a6, H3c2, Slc8a1, Fn1, Gpha2, Npy, Atp1a3, HIST1H2AP,
Ftl1, Brpf1, Gng10, Dsg1b, Ptafr, Ifit1bl1, H4c4, H2bc13, Cryba4, Nr4a3, Gm10177, Arpp21, Brca1, Crb1, Gjd2, Eif4a-ps4, Tgm5, Rp1, Cabp4, Hba-a1, Cdh9, Rpl32, Rps14, Calb2, Pigf,
H3c7, RP23-402O17, H2ac15, Sfrp5, Pdzph1, Slc6a1, H2bc8, Gm11225, Nrep, Pcdh17, Serpinh1, Rps16-ps2, Srpx, Rps2-ps10, Rpl23a, Tmsb10, Plekhb2, Coq10b, Gm14567, Tnni1, Lrrc17, Retnla, Fcrl2, C1qc, Jmjd7,
Banf1, Bglap3, Phgdh, Ost4, Hmgcl, Rps21, Osbpl6, Homer2, Cpa3, Nqo1, H4c1, Blvrb, Capza1, Tlcd2, Lim2, Dapl1, Atf3, Cyp4a12b, Crygf, Krt14, Rnf227, Calb1, Cd53, Sln, C1qtnf6,
Chgb, Anxa8, Syp, Gm20431, Acbd4, Pde1a, Upk1b, Coxfa4l3, Slc1a2, Thg1l, Tmsb4x, Skint5, Cited1, H2bc7, Mpp4, Slitrk6, Fam174b, Mettl9, Galnt2, Errfi1, Lyz1, Vtn, Kcnab2, Rab3c, Rom1,
Crym, Enpp2, Olfml2a, Tub, Rpl36a-ps2, Mt3, Pdc, Kbtbd12, Uggt2, Anxa1, Hdhd3, Rdh12, Xaf1, Gpr180, Rnd2, Fxyd1, Lin7a, H3c6, Phactr4, Slc25a25, Slc6a4, Sqle, Kcnv2, Ifi44, Prph2,
Chst5, Qpct, Nr2e3, Opn1sw, Nrl, Anxa9, Cplx3, Rtbdn, Kcnb1, Pde6g, Sec61b, Fcgr2b, Adgre1, Fxyd3, Upk3b, Ca2, Rplp2, Nefl, Gm12663, Tmem200b, Neurod4, Rps17, Gabra1, Rps15a, Alas2,
Polr3d, Gm12896, Cacna2d4, Spg11, Snap91, Crybb2, C1qa, Gm10108, Col1a1, Dpf3, H3c11, Asns, Gpc6, Lrit1, Adhfe1, H2bc11, Pcdh15, GM15662, Tmem260, Arl4d, Haus2, Tnfaip6, Fabp5, Crygb, Dio2,
Gnb1, Ncapd2, Ltf, Ano2, Ush2a, Gngt1, Rgs8, Gm14137, Ndufa2, Tnnc1, Rpl39, Bsg, Ggt1, Gm10182, Smco3, Cfl1, Zfp383, Scgb1b2, Sostdc1, Cryab, Mip, H1f1, Krt23, Neurod1, Slc24a5,
Cyfip2, Tulp1, Gad1, Gm10123, Tlcd3b, Rarres2, Wfikkn2, Napb, Prlr, Slc39a2, Ceacam19, Myom2, Galnt13, Gpatch11, Pepd, Cplx4, Gm12895, Samd11, Rp1l1, Gm28042, Krt90, Itm2a, Tubb2a, BC100530, Rpl27-ps3,
Pou3f3, Zim1, Ca4, Alad, Cybb, Gm8494, Sncb, Smpx, Folr1, Cadm2, Cat, Ube2n-ps1, Pef1, Lgals1, A930003A15Rik, Ins2, Ssr2, Efcab7, H4c14, H4c11, Ttr, Cilp, Impg1, Cryge, Gpr176,
Lgsn, Pde6b, Arr3, Ndrg4, Cd59a, C7, Anks1b, Abca4, Prss12, Bcat1, Chac1, Reep6, Pam16l, Gm15515, Glt8d2, Rpl34-ps1, Gm4332, Lyz2, Plac8, Asprv1, Ca3, Gm10359, Acsf2, Tpm3, Adh6a,
Dusp5, Gm12671, H2ac13, Chn1, Hjurp, Ppp1ccb, Hbb-bt, Nxnl1, Myh3, Guca1a, Impg2, Rpl35, Cngb1, Ogdhl, Sae1, Atf5, Ccr2, Cxadr, Tspo, Slc11a1, Cnga1, Cadps, Gm21985, Lbhd1, Crx,
Gm12792, Ms4a7, H4c2, Crybb3, Myl2, Gm10275, Crygs, Npvf, Prcd, Rasgrp3, H2bc3, Cacna1f, Npsr1, Map2, Mfap4, Gm10163, Upk3a, Hbb-bs, Cxcl14, Rps16, Gm8797, Grip2, Fam180a, Btg3, Rpsa,
Gpr158, Slc17a7, Plekhb1, Rack1, Rpl7a, Akr1c18, Gm6685, Neto2, Susd3, Casq2, H2bc14, Cryaa, Calm1, Wdr17, Ca6, Crygd, Nrxn3, Ifi30, Ooep, Gm6969, Lgals3, Esrrb, Csta1, Rps3a1, Agtr2,
Gmfg, AW822252, H4c12, H4c6, Chrna6, Rps19, Rps29, Glcci1, Gucy2e, Ostc, Crybb1, Frmpd2, Myoc, Rs1, Gm10036, Hmgn2-ps, Metrn, Tnfaip3, Tmed2b, H4c18, Carnmt1, Clec12a, Mmp3, Ddc, H4c3,
Gm14150, Gm12191, Gsta3, Rho, Epcam, Plbd1, Bdh1, Krt12, Lsm12, B4galnt1, Myoz2, Lrit2, H4c16, Mgarp, Prox1, Myl4, Tspan31, RP23-145I16, H2bc15, Myl6b, Hba-a2, Cryba2, Rims2, Olfml3

Study: GSE63772
